Organism: Homo sapiens
Source: Enrichr library LINCS L1000 Chem Pert
Set type: genes differentially expressed after treatment with a drug or compound
Resource: https://clue.io/

Up-regulated or higher (25):
AASS ACSF2 BCAN CAPRIN1 CRISP1 DDX31 DNMT1 HRH3 INF2 ING1 KCND3 KCNN1 LHCGR MBD3 NPHP4 OGT PATJ PCBD1 PODNL1 POU4F2 RBPJ RNF19B RPAIN SLC27A3 TBC1D1

Down-regulated or lower (25):
PRKAR1B, CACNB1, DNAJC12, HCG4, EHMT1, CACNA1I, BAHD1, ADRA1A, HRH3, ASMT, ABCA5, ANKRD10, GINS1, SPX, CCL5, GATA3, PPP2R5A, CREBBP, EPRS1, CENPN, PRKACA, CASKIN2, CLN3, CLCNKB, PLCB3

Set: CPC020 HT29 6H-BRD-K55473186-10.0
